Organism: Homo sapiens
Source: Enrichr library LINCS L1000 Chem Pert Consensus Sigs
Set type: genes differentially expressed after treatment with a drug or compound
Resource: https://maayanlab.cloud/sigcom-lincs/#/Download

Up-regulated or higher (244):
PUM1, THOC2, RERE, FKBP14, EGR1, GTPBP4, KDM5A, TAC1, IL6, STOM, ZNF586, FCGRT, PLTP, TLK2, CPM, CYP1A2, IGFBP3, GABPB1, TOP2A, KHDC4, SNAPC1, CXCL8, ATP1B1, UGCG, CST6,
MTF2, S100A9, RSRC2, SFRP1, S100A7, FUCA1, KIF20A, GPR37, NUFIP1, TAF1D, SPAG9, NASP, PTBP2, HMGB2, HHEX, ZFP36L1, ARL6IP1, NUP58, FCN1, AKIRIN1, EZR, PPP1R15A, NUSAP1, CDC25A, NFAT5,
PRDX1, EMP3, CHIC2, RIT1, FOS, RPS26, MT1G, BRD4, PLOD2, NFKBIB, FUBP1, ZNHIT1, PLAUR, SEC61G, DTL, SERINC1, RAD51AP1, IER2, ATF3, SCD5, POLR1D, SPRY1, AURKB, MT1HL1, PAX5,
IGFBP4, CCNL1, HELLS, RAB14, FNBP4, MT1H, MT1E, AR, RP2, SAT1, CYP1A1, ADGRG6, NPC1, NET1, THBS1, ZNF226, DDAH1, NCOA3, FOSB, S100A12, GOLT1B, MMP9, CENPE, CXCL2, TCL1A,
CCL20, EGR3, CCN2, INSR, RNF11, IFITM3, APOLD1, PNISR, RGCC, GADD45B, CDK1, CCNT1, COL11A1, CD9, VAMP1, UBE2C, NCAPD2, PRAME, MPO, UBXN7, FBXW7, TXNL4B, CDK2, RAB7A, ZNF430,
FBXO11, LAMTOR3, LEPROT, ZMYM5, MAP1LC3B, IGF2BP3, ARID4B, SWAP70, UQCRH, IKZF5, STMN1, NEK2, TSC22D2, RELB, RAPGEF2, NR4A2, SEC62, SERPING1, ID2, IGF2BP2, WIPF2, MARCKSL1, SLC35F5, TIPARP, S100A8,
ADM, PTGS2, CD59, CRKL, PRG2, ATP6V0C, RCOR1, CTSB, OXSR1, DCP1A, CCN1, F2RL1, OGA, ATP1B3, ID3, MS4A1, BTG3, MT1X, ATP6V1D, SLC19A2, IL33R, MCL1, SDC2, PTTG1, TERF2IP,
ARPP19, FOXJ3, SHCBP1, CRISPLD2, CXCL3, TCL1B, CLSTN1, FST, CLEC11A, BBX, KAT6A, NOLC1, FASTKD5, MBNL1, PSPC1, ATAD2, TXNIP, EGFR, CKS2, BIRC5, KDM6B, BCL6, ARG2, RBM25, PTGDS,
CXCL5, IFITM2, KDM5B, IL1A, LAMP5, DNMBP, FBXL12, MDK, AEBP1, BMP2, RYBP, CTDSP2, CDKN1A, CXCL1, SRSF10, CXADR, GSTM3, FKBP11, ENPP2, CD55, CLK4, MAFF, CYP1B1, GPRC5A, UFM1,
SERPINB2, RAB11FIP1, MCOLN1, ACOT9, NR4A3, NPIPB3, SERPINB9, RSRP1, AREG, KCNJ15, GLUL, MDM2, CTTN, GPATCH8, CCL2, FNDC3B, HSF2, NR4A1, MT1F

Down-regulated or lower (242):
ABCC3, ABCF3, ACTG2, ADGRG2, ADH5, ADO, AGAP1, AGGF1, AHNAK2, AIMP2, AKR1B1, AKR1B10, AKR1C1, AKR1C2, AKR1C3, ALDH3A1, ALG6, AMACR, AMIGO2, AMPD3, ANGEL2, ANKRD10, ANXA4, APEX1, APOBEC3G,
ASB13, ASF1A, ASNS, ATMIN, ATP1A2, ATP2B4, BEX3, BHMT2, BIN1, BLMH, BNIP3, BPIFA1, BRCC3, CAPN2, CARD10, CAVIN3, CBR1, CBR3, CBS, CCDC51, CCNE1, CCNG1, CCT4, CEACAM6, CEP68,
CFB, CGRRF1, CHGB, CHMP7, CHRDL1, CIAPIN1, CLDN10, COG2, COL6A1, COQ9, CP, CPNE3, CRISP3, CRYAB, CRYBG1, CRYZ, CTSL, CX3CR1, CYB5R2, DDIT4, DEFB1, DHX32, DIXDC1, DNAJB1, DNAJB2,
DNAJC12, DPP4, DPYSL2, EIF4ENIF1, EIF5, ELMO3, EXOC1, F8, FCGBP, FUT8, G6PD, GALNT12, GALNT7, GAS1, GLRX, GYG1, HERC6, HMOX1, HOPX, HPCAL1, HPGD, HSPA1A, HSPA6, HSPA8, HSPB1,
HSPB8, HSPD1, IDH1, IDO1, IFI44L, IFIH1, IMPA2, INTS3, INTS8, IRAK1, IRS2, JAG1, JRKL, KCNS3, KEAP1, KRCC1, KRT18, L1CAM, LCMT2, LDAH, LDLRAD4, LEPROTL1, LGALS3, LGALS3BP, LGR5,
LY75, MAF, MB, MGP, MKKS, MMP7, MRPL15, MRPS33, MSH2, MSMB, MSRB1, MTIF2, MUC5B, MYC, NCALD, NDUFA8, NFU1, NHERF1, NIT1, NKAPD1, NKX3-1, NMI, NMRK1, NQO1, NRCAM,
NSDHL, OLA1, ORC3, P4HA2, PAFAH1B1, PAN2, PCYOX1L, PDGFA, PDS5A, PFKP, PHYH, PIGP, PIK3C2B, PIR, PITX2, PLEKHF1, PLN, PMS1, POP4, POSTN, PPP1R3C, PRUNE2, PTGER4, PTP4A3, PTPRM,
PTPRN2, PURA, PWWP3A, PYGL, RBKS, RDH14, RHOT1, RIDA, RPP38, RPP40, RRS1, RTP4, SERPINB6, SERPINE2, SH3YL1, SIRT5, SLC25A46, SLC3A1, SMAD1, SMARCAL1, SORBS1, SPATA20, SPATS2L, SRR, STAMBP,
STATH, STEAP3, STN1, SUCLG1, SYNM, TARBP1, TARP, TBC1D16, TCEA1, TCEA2, TDRD7, THAP11, THYN1, TLE1, TMEM131, TMEM187, TRAK2, TRIB3, TRIM14, TRMT1L, TSLIG3A, TSPAN8, TST, TTLL1, TUBA4A,
TXNDC9, UBL4A, UBXN2B, UCHL1, USO1, VASH1, WASHC3, XBP1, XPOT, ZDHHC6, ZFP64, ZNF185, ZNF189, ZNF302, ZNF32, ZNF706, ZW10

Set: Digoxin
